Organism: Homo sapiens
Source: Enrichr library LINCS L1000 Chem Pert Consensus Sigs
Set type: genes differentially expressed after treatment with a drug or compound
Resource: https://maayanlab.cloud/sigcom-lincs/#/Download

Up-regulated or higher (243):
ABCA1, ABHD14A, ACP5, ACTA1, ACTC1, ADAMDEC1, ADSL, AFP, ALDH1A3, APOBEC3B, AR, ARHGAP6, ARPC1B, ASPH, AUTS2, B4GALT1, BNC2, BOP1, BUD23, C1QA, C1QBP, CAPZB, CARMIL1, CAVIN1, CCL21,
CCNB1IP1, CCNB2, CCT6A, CD14, CD151, CD38, CD4, CD74, CD8A, CDC20, CEBPZ, CENPF, CHD7, CHL1, CITED1, CKB, CKM, CLEC7A, COCH, COL1A2, COL4A3, COL4A5, COL4A6, COLEC12, COQ2,
COTL1, CPVL, CSGALNACT1, CTSC, CTSH, CXCL10, CXCL11, CXCL9, DCBLD2, DCT, DDX18, DNPH1, DSP, DUOX2, EAPP, EDF1, EDNRA, EHBP1, EIF3I, ELP5, EMP3, ENC1, ERBB4, EREG, ESD,
ETV1, FAM216A, FBXL12, FGFR4, FLNA, FXYD5, G6PD, GALNT14, GNA15, GPD1L, GSDME, GSTA4, GTPBP4, HACD1, HAS2, HDDC2, HES1, HIRA, HLA-DRA, HLA-DRB1, HMGB2, HSPB6, ID4, IFRD2, IGFBP2,
IGSF3, IL1B, IL2RB, INAVA, IPCEF1, ITGB1BP1, ITK, ITM2A, KLHL41, KRT13, KRT81, KYNU, LAMB1, LAPTM4B, LDOC1, LEF1, LITAF, LPAR6, LRIG1, MAD2L1, MAF, MAFB, MAGEA12, MAGEA3, MAGEA6,
MAL, MALL, MAN1C1, MB, MCUB, MEIS2, MLLT3, MRPL3, MRTO4, MSRB2, MYL1, MYO5C, NBEA, NCAM1, NCBP2, NELL2, NID1, NIPSNAP2, NME1, NNAT, NQO1, NR2F1, NRP1, NTS, ODC1,
OLFML2A, PARD3, PAX5, PBX1, PCBP4, PCNA, PCP4, PDSS1, PDZRN3, PEG10, PFKP, PFN2, PITRM1, PITX1, PLAUR, PLBD1, PLXDC1, PMP22, POLR2L, POMZP3, PPID, PPP1R14B, PRKCQ, PRMT1, PRPF8,
PRRX1, PTTG1, PUF60, RAD23B, RAMP3, RANBP1, REG1B, RFC2, RIMS3, RIN2, RNF144A, RNF167, RNH1, RRS1, RSL1D1, RTN2, SDC2, SEMA3C, SERPINE2, SETMAR, SFRP1, SIRT3, SLC39A4, SLC7A7, SLN,
SNRPB, SOCS2, SPAG6, SPRY2, SPTSSA, SQOR, SRC, SRPX, SRSF3, SSBP2, ST3GAL5, STAP1, STAT4, STUB1, SUCLG2, SVIL, TARP, TBC1D31, TGFB1I1, TMEM14A, TMEM158, TNC, TNFRSF21, TNNC2, TOP2B,
TPM4, TRPS1, TSPAN4, TTN, TWF2, TYMS, TYR, VEGFA, WSB1, WT1, WWTR1, YBX3, YME1L1, ZMYND11, ZNF43, ZNF586, ZNF589, ZNF91

Down-regulated or lower (250):
ABCA8, ABHD5, ABLIM1, ACSF2, ACSL5, ADCY9, ADH1C, ADH6, ADIRF, ADRB2, AHNAK, AKAP12, ALCAM, ALDH1L1, ALDH5A1, ALDH8A1, AMACR, AMDHD2, ANGPTL3, APCS, APOD, APOLD1, ARG1, ASPN, ASS1,
ATP6V1A, BEX1, BID, BIRC3, C2CD2, C3, C4BPA, C9, CA2, CANT1, CD55, CDC14B, CDIPT, CDKN1B, CDO1, CEACAM5, CEACAM6, CIAO3, CLCN3, CLDND1, CNDP2, COMP, CPOX, CPT1A, CRP,
CRYBG1, CST1, CTSE, CXCL14, CXCL2, CXCL8, CYP2C8, DAXX, DEFB1, DHCR24, DHRS2, DIPK1A, DKK3, DNAJA3, DNAJB4, DNAJB6, DNAJC12, DNAJC6, DRAM1, DYNC1LI2, EIF5, ETNPPL, EZR, F9, FABP4,
FAM169A, FAXDC2, FBXO2, FGFR1, FGFR2, FLT3, FSTL1, FUT8, GALNT6, GAREM1, GC, GCC2, GDF15, GJA1, GLCE, GLUL, GNAI1, GOT1, GSDMB, HIPK1, HLA-B, HMGCS1, HMGCS2, HOPX, HOXB7,
HSD17B2, HSPA2, HSPB8, IFI27, IFI6, IL17RB, IL20RA, INSR, IRS2, ISG15, ITGBL1, ITM2C, KRAS, KRT14, KRT17, KRT23, KRT8, LAMA3, LAMP1, LECT2, LGALS4, LIMS1, MAOB, MAPT, MBL2,
MECOM, MFAP5, MGLL, MGST3, MICB, MME, MNAT1, MSLN, MT1E, MTF2, NCK1, NDE1, NEDD9, NFATC3, NNMT, NPTX2, NSF, PAH, PAPSS2, PCK1, PDZK1, PIP5K1B, PKP2, PLA1A, PLA2G4C,
PLAAT3, PLEKHA5, PLLP, PPM1A, PRDX2, PSMB8, PTGER4, PTGS2, PTX3, PXMP2, RAB11FIP1, RAB21, RAB29, RAB32, RAC2, RAPGEF5, RCAN1, RETREG1, RGCC, RHOB, RIDA, RNASE1, RNF128, RRAGC, RUNX1,
S100A2, SCD, SCGB1D2, SCGB2A1, SCGB2A2, SEC14L1, SEC62, SEL1L, SEL1L3, SEMA6A, SERPINA1, SERPINA3, SERPINA5, SEZ6L2, SFTPC, SH3BP4, SLC1A1, SLC2A1, SLC2A10, SLC2A2, SLC30A1, SLC31A2, SLC38A1, SLC38A2, SLC38A4,
SLC39A14, SLC39A8, SLPI, SMCO4, SNAP23, SNAP25, SPINK1, SPP1, SRGN, ST6GALNAC2, STC2, STEAP1, SULT1C2, SV2C, SWAP70, SYBU, SYT1, TAP1, TAPBP, TCIM, TERF2, TF, TFF3, TFPI, TIMP1,
TJP2, TM9SF3, TMBIM6, TMEM176B, TMEM45A, TMT1A, TNFAIP6, TNIP1, TPP1, TPSAB1, TPSB2, TRIM22, TRIM29, TRIM8, TRPM4, TSC22D3, TSPAN13, TSPAN8, TTC39A, UGCG, UGT2B28, UGT2B4, VDR, VNN1, WEE1

Gene set: Umeclidinium
